Organism: Homo sapiens
Source: Enrichr library LINCS L1000 Chem Pert
Set type: genes differentially expressed after treatment with a drug or compound
Resource: https://clue.io/

Up-regulated or higher (61):
- CYLD (CYLD lysine 63 deubiquitinase)
- PAX4 (paired box 4)
- ICMT (isoprenylcysteine carboxyl methyltransferase)
- CLEC1B (C-type lectin domain family 1 member B)
- PTK2B (protein tyrosine kinase 2 beta)
- CEP76 (centrosomal protein 76)
- PLCE1 (phospholipase C epsilon 1)
- SLC5A6 (solute carrier family 5 member 6)
- ALDH9A1 (aldehyde dehydrogenase 9 family member A1)
- KATNA1 (katanin catalytic subunit A1)
- UGT8 (UDP glycosyltransferase 8)
- GRN (granulin precursor)
- TLCD3A (TLC domain containing 3A)
- CCND2 (cyclin D2)
- GHR (growth hormone receptor)
- ALDOA (aldolase, fructose-bisphosphate A)
- AASS (aminoadipate-semialdehyde synthase)
- KLHL35 (kelch like family member 35)
- GJB3 (gap junction protein beta 3)
- ASPH (aspartate beta-hydroxylase)
- RNF34 (ring finger protein 34)
- EPS8L2 (EPS8 signaling adaptor L2)
- IL16 (interleukin 16)
- PRPF18 (pre-mRNA processing factor 18)
- CDYL (chromodomain Y like)
- DKFZP434A062 (uncharacterized LOC26102)
- CMAS (cytidine monophosphate N-acetylneuraminic acid synthetase)
- ADH5 (alcohol dehydrogenase 5 (class III), chi polypeptide)
- CIB2 (calcium and integrin binding family member 2)
- NKAPD1 (NKAP domain containing 1)
- NR0B1 (nuclear receptor subfamily 0 group B member 1)
- CD300A (CD300a molecule)
- POGLUT2 (protein O-glucosyltransferase 2)
- NFKBIB (NFKB inhibitor beta)
- ABCA4 (ATP binding cassette subfamily A member 4)
- GTF2H3 (general transcription factor IIH subunit 3)
- EIF3M (eukaryotic translation initiation factor 3 subunit M)
- ASRGL1 (asparaginase and isoaspartyl peptidase 1)
- KAT8 (lysine acetyltransferase 8)
- EAPP (E2F associated phosphoprotein)
- NR0B2 (nuclear receptor subfamily 0 group B member 2)
- IQCH (IQ motif containing H)
- COLGALT2 (collagen beta(1-O)galactosyltransferase 2)
- AMZ2 (archaelysin family metallopeptidase 2)
- BBIP1 (BBSome interacting protein 1)
- NPHP4 (nephrocystin 4)
- FLJ42627 (uncharacterized LOC645644)
- CDC42EP1 (CDC42 effector protein 1)
- ERAL1 (Era like 12S mitochondrial rRNA chaperone 1)
- EPS15 (epidermal growth factor receptor pathway substrate 15)
- KDM4C (lysine demethylase 4C)
- CPD (carboxypeptidase D)
- INVS (inversin)
- ZWILCH (zwilch kinetochore protein)
- GADD45B (growth arrest and DNA damage inducible beta)
- IFT122 (intraflagellar transport 122)
- CD3E (CD3 epsilon subunit of T-cell receptor complex)
- BIRC2 (baculoviral IAP repeat containing 2)
- NRIP3 (nuclear receptor interacting protein 3)
- TCP11L1 (t-complex 11 like 1)
- KDM3A (lysine demethylase 3A)

Down-regulated or lower (31):
- KRIT1 (KRIT1 ankyrin repeat containing)
- APEH (acylaminoacyl-peptide hydrolase)
- ANXA2 (annexin A2)
- BMP8A (bone morphogenetic protein 8a)
- FBLN1 (fibulin 1)
- DLG3 (discs large MAGUK scaffold protein 3)
- AGXT (alanine--glyoxylate aminotransferase)
- DDX19A (DEAD-box helicase 19A)
- CD7 (CD7 molecule)
- RNF19A (ring finger protein 19A, RBR E3 ubiquitin protein ligase)
- ATXN1 (ataxin 1)
- TANC2 (tetratricopeptide repeat, ankyrin repeat and coiled-coil containing 2)
- ARTN (artemin)
- TALDO1 (transaldolase 1)
- BABAM2 (BRISC and BRCA1 A complex member 2)
- ABHD5 (abhydrolase domain containing 5, lysophosphatidic acid acyltransferase)
- DMP1 (dentin matrix acidic phosphoprotein 1)
- ERG (ETS transcription factor ERG)
- GPD2 (glycerol-3-phosphate dehydrogenase 2)
- CDK13 (cyclin dependent kinase 13)
- DDAH1 (dimethylarginine dimethylaminohydrolase 1)
- CD58 (CD58 molecule)
- TIPARP (TCDD inducible poly(ADP-ribose) polymerase)
- HSPH1 (heat shock protein family H (Hsp110) member 1)
- MELK (maternal embryonic leucine zipper kinase)
- TFDP1 (transcription factor Dp-1)
- RACK1 (receptor for activated C kinase 1)
- ARHGEF7 (Rho guanine nucleotide exchange factor 7)
- GINS3 (GINS complex subunit 3)
- ADAMTS2 (ADAM metallopeptidase with thrombospondin type 1 motif 2)
- PPBP (pro-platelet basic protein)

Set: CPC009 HEPG2 6H-BRD-K49094915-10.0
